Organism: Homo sapiens
Source: Enrichr library LINCS L1000 Chem Pert
Set type: genes differentially expressed after treatment with a drug or compound
Resource: https://clue.io/

Up-regulated or higher (132):
HLA-DMA, HHEX, HNRNPA3, EDDM3B, PAX4, CD55, ESYT1, JPT2, SOX11, PPP6R1, NPEPL1, WWC2, LONP2, SYNGR3, RNASET2, ASMTL, ERAL1, STIMATE, NOX4, NOX5, PPP1R14B, RREB1, FLJ42627, ATP13A3, NUP93,
VWA7, ABCA1, DCAF11, CDC14B, MBOAT7, ADCK2, DNAH6, EHD2, GHR, ABCD3, HTR3A, TLE6, APMAP, HBB, WASHC3, ARHGAP33, ESR1, ADAMTS8, ACVR1, LSM14A, TMEM230, IDH3A, ABCA4, HOXB8, XPNPEP2,
P2RY2, ID4, ALDOB, B9D2, PPID, TANK, P2RY14, NPR2, CYP4F11, NFKBIA, COLGALT2, GPER1, ASMT, TCP11L1, ENPP1, PTPN22, PTPN13, CDC45, LOXL2, CASP6, RPA1, CALU, PLCE1, SORBS3, PAX8,
AASS, STK10, PKP3, DYNC1LI1, CDC25B, MEST, PIGF, ADCY2, IQGAP1, CNMD, CD24, CUL9, DPYD, TANC2, DPYSL4, PPP2R5D, SKIC2, SPAG7, ALMS1, HIP1R, ETAA1, RNF19A, COX7C, ARL6IP4, SPACA9,
TENT4A, CDK5R1, SLC2A6, KCNJ12, DHRS2, SMYD3, C11orf71, FAIM, HADHA, CEP72, RBCK1, GRN, FBXO41, WSB1, JUN, TCF12, CTNNA1, ADAMTS7, HDC, CTSG, TDRD3, DFFB, NKAPD1, CRHR1, RAP1GAP,
DNAI2, ADH5, CCDC92, PTPRC, APOE, EXOG, HLA-DRA

Down-regulated or lower (96):
- CDKL5 (cyclin dependent kinase like 5)
- DICER1 (dicer 1, ribonuclease III)
- NPC1 (NPC intracellular cholesterol transporter 1)
- FRS3 (fibroblast growth factor receptor substrate 3)
- APBA2 (amyloid beta precursor protein binding family A member 2)
- DNAJB1 (DnaJ heat shock protein family (Hsp40) member B1)
- C2CD2 (C2 calcium dependent domain containing 2)
- UBE3B (ubiquitin protein ligase E3B)
- FCMR (Fc mu receptor)
- CNIH1 (cornichon family member 1)
- FHL1 (four and a half LIM domains 1)
- KCNK15 (potassium two pore domain channel subfamily K member 15)
- TNFRSF21 (TNF receptor superfamily member 21)
- CHRNA2 (cholinergic receptor nicotinic alpha 2 subunit)
- ANKRD36BP2 (ankyrin repeat domain 36B pseudogene 2)
- ALDOA (aldolase, fructose-bisphosphate A)
- WNT6 (Wnt family member 6)
- IHH (Indian hedgehog signaling molecule)
- SMNDC1 (survival motor neuron domain containing 1)
- ARPC5 (actin related protein 2/3 complex subunit 5)
- BAX (BCL2 associated X, apoptosis regulator)
- CLDN9 (claudin 9)
- FER1L4 (fer-1 like family member 4 (pseudogene))
- ACSM1 (acyl-CoA synthetase medium chain family member 1)
- HACD3 (3-hydroxyacyl-CoA dehydratase 3)
- CPNE3 (copine 3)
- CAPRIN1 (cell cycle associated protein 1)
- RMDN3 (regulator of microtubule dynamics 3)
- CENPC (centromere protein C)
- ELAVL1 (ELAV like RNA binding protein 1)
- PCM1 (pericentriolar material 1)
- ACTB (actin beta)
- AAGAB (alpha and gamma adaptin binding protein)
- ARHGAP25 (Rho GTPase activating protein 25)
- CHIC2 (cysteine rich hydrophobic domain 2)
- HDGFL3 (HDGF like 3)
- CR2 (complement C3d receptor 2)
- DAXX (death domain associated protein)
- GABBR1 (gamma-aminobutyric acid type B receptor subunit 1)
- DCAF6 (DDB1 and CUL4 associated factor 6)
- CEACAM1 (CEA cell adhesion molecule 1)
- CMPK1 (cytidine/uridine monophosphate kinase 1)
- CALM3 (calmodulin 3)
- HESX1 (HESX homeobox 1)
- OXCT1 (3-oxoacid CoA-transferase 1)
- IFRD2 (interferon related developmental regulator 2)
- MYL9 (myosin light chain 9)
- FERMT2 (FERM domain containing kindlin 2)
- TMEM242 (transmembrane protein 242)
- ZMYM2 (zinc finger MYM-type containing 2)
- GRAMD4 (GRAM domain containing 4)
- DYNC2LI1 (dynein cytoplasmic 2 light intermediate chain 1)
- BAD (BCL2 associated agonist of cell death)
- ANXA2P3 (annexin A2 pseudogene 3)
- RBM6 (RNA binding motif protein 6)
- FKBP4 (FKBP prolyl isomerase 4)
- KLHL35 (kelch like family member 35)
- HAUS6 (HAUS augmin like complex subunit 6)
- LILRB3 (leukocyte immunoglobulin like receptor B3)
- PAICS (phosphoribosylaminoimidazole carboxylase and phosphoribosylaminoimidazolesuccinocarboxamide synthase)
- DIAPH1 (diaphanous related formin 1)
- CABIN1 (calcineurin binding protein 1)
- FLNB (filamin B)
- CDKN1A (cyclin dependent kinase inhibitor 1A)
- CD86 (CD86 molecule)
- PIK3C2B (phosphatidylinositol-4-phosphate 3-kinase catalytic subunit type 2 beta)
- PSME2 (proteasome activator subunit 2)
- PROS1 (protein S)
- ZC2HC1C (zinc finger C2HC-type containing 1C)
- ODR4 (odr-4 GPCR localization factor homolog)
- FCGR2C (Fc gamma receptor IIc (gene/pseudogene))
- CD80 (CD80 molecule)
- JADE2 (jade family PHD finger 2)
- HNRNPH2 (heterogeneous nuclear ribonucleoprotein H2)
- CTTN (cortactin)
- NIBAN1 (niban apoptosis regulator 1)
- UBE3C (ubiquitin protein ligase E3C)
- EML3 (EMAP like 3)
- TPM1 (tropomyosin 1)
- TIMM17B (translocase of inner mitochondrial membrane 17B)
- GFI1B (growth factor independent 1B transcriptional repressor)
- LINC00652 (long independently transcribed non-coding RNA 652)
- HNRNPL (heterogeneous nuclear ribonucleoprotein L)
- PIK3R3 (phosphoinositide-3-kinase regulatory subunit 3)
- CYP3A4 (cytochrome P450 family 3 subfamily A member 4)
- FBN2 (fibrillin 2)
- GNA11 (G protein subunit alpha 11)
- GLOD4 (glyoxalase domain containing 4)
- LSR (lipolysis stimulated lipoprotein receptor)
- ZNF862 (zinc finger protein 862)
- ASB1 (ankyrin repeat and SOCS box containing 1)
- BAIAP3 (BAI1 associated protein 3)
- CAPNS1 (calpain small subunit 1)
- CBLB (Cbl proto-oncogene B)
- EID1 (EP300 interacting inhibitor of differentiation 1)
- ACSL3 (acyl-CoA synthetase long chain family member 3)

Gene set: CPC012 VCAP 24H-BRD-K08307026-10.0
